mometasone-5116
Homo sapiens, Harmonizome dataset CMAP Signatures of Differentially Expressed Genes for Small Molecules

Set type: small molecule perturbation
Association: gene-small molecule associations by differential expression of gene following small molecule perturbation
Measurement: gene expression by microarray

Increased expression (100):
ADH7, ALDOB, ALLC, AMIGO2, ASAP3, ATF3, BHLHE40, BIK, BUB1, C14orf93, CA12, CCL20, CD7, CEBPB, CHAC1, CXCL2, CXCL3, CXCL8, DDIT3, DDIT4, DMBT1, DNAJB1, DNAJB4, DNAJB9, DNAJC3,
DUSP1, ERO1B, ETS1, F5, FAM182B, FGF22, FILIP1L, FOSL2, FOXO4, GPRC5A, GSTT2, HAND1, HERPUD1, HMGCS1, HOOK1, HSPA6, IL6, INSIG1, IRS2, JAK3, KLF6, KLHL25, KRT34, LAT2, LDLR,
LEFTY2, LIPG, LPAR4, MAPK8IP3, MCL1, MEAK7, MIER2, MT1F, MT1H, MT1HL1, MT1X, MUC7, NAV2, NNMT, NRP2, OAS1, PCSK6, PER1, PLAT, PRSS16, PSD4, PTEN, PVR, RARG, RGS5,
RNFT1, RUNX1, SCD, SCNN1A, SEC14L2, SIRPB1, SLC30A1, SPHK2, SQLE, STARD5, STC2, TGFB2, THBS1, TIMP4, TJAP1, TLR2, TMEM63A, TOM1, TRIB3, URB1, VPS37A, WIZ, ZDHHC8BP, ZFP36, ZNF268

Decreased expression (99):
- OSR2 (odd-skipped related transciption factor 2)
- HOXA4 (homeobox A4)
- FBXO2 (F-box protein 2)
- CSRNP3 (cysteine and serine rich nuclear protein 3)
- EPHB6 (EPH receptor B6)
- C8ORF60
- CNNM4 (cyclin and CBS domain divalent metal cation transport mediator 4)
- CUL9 (cullin 9)
- DNAL4 (dynein axonemal light chain 4)
- RIN1 (Ras and Rab interactor 1)
- KCTD7 (potassium channel tetramerization domain containing 7)
- INPPL1 (inositol polyphosphate phosphatase like 1)
- B4GALNT1 (beta-1,4-N-acetyl-galactosaminyltransferase 1)
- FZD8 (frizzled class receptor 8)
- ECM1 (extracellular matrix protein 1)
- IL17RA (interleukin 17 receptor A)
- RPP25 (ribonuclease P/MRP subunit p25)
- BTBD2 (BTB domain containing 2)
- PRKG2 (protein kinase cGMP-dependent 2)
- HIVEP1 (HIVEP zinc finger 1)
- ARRB2 (arrestin beta 2)
- EYA4 (EYA transcriptional coactivator and phosphatase 4)
- TEP1 (telomerase associated protein 1)
- S100A3 (S100 calcium binding protein A3)
- ZNF415 (zinc finger protein 415)
- HIVEP3 (HIVEP zinc finger 3)
- PPM1H (protein phosphatase, Mg2+/Mn2+ dependent 1H)
- JAM3 (junctional adhesion molecule 3)
- APH1A (aph-1A gamma-secretase subunit)
- MED15 (mediator complex subunit 15)
- CISH (cytokine inducible SH2 containing protein)
- LY6G5C (lymphocyte antigen 6 family member G5C)
- NDP (norrin cystine knot growth factor NDP)
- PALMD (palmdelphin)
- VWA1 (von Willebrand factor A domain containing 1)
- SLC14A1 (solute carrier family 14 member 1 (Kidd blood group))
- AAAS (aladin WD repeat nucleoporin)
- FBXL7 (F-box and leucine rich repeat protein 7)
- CPEB1 (cytoplasmic polyadenylation element binding protein 1)
- BEX4 (brain expressed X-linked 4)
- CBX7 (chromobox 7)
- QSER1 (glutamine and serine rich 1)
- TRIM25 (tripartite motif containing 25)
- PPP4R3B (protein phosphatase 4 regulatory subunit 3B)
- RFWD3 (ring finger and WD repeat domain 3)
- GPRIN2 (G protein regulated inducer of neurite outgrowth 2)
- EVPL (envoplakin)
- BCL9 (BCL9 transcription coactivator)
- C1orf35 (chromosome 1 open reading frame 35)
- LIME1 (Lck interacting transmembrane adaptor 1)
- TAB1 (TGF-beta activated kinase 1 (MAP3K7) binding protein 1)
- CATSPERZ (catsper channel auxiliary subunit zeta)
- TNFSF13 (TNF superfamily member 13)
- DTX4 (deltex E3 ubiquitin ligase 4)
- BAK1 (BCL2 antagonist/killer 1)
- ASPSCR1 (ASPSCR1 tether for SLC2A4, UBX domain containing)
- IL1B (interleukin 1 beta)
- GPR3 (G protein-coupled receptor 3)
- LPAR6 (lysophosphatidic acid receptor 6)
- MRPL44 (mitochondrial ribosomal protein L44)
- SOBP (sine oculis binding protein homolog)
- ARHGEF28 (Rho guanine nucleotide exchange factor 28)
- PKD1L1-AS1 (PKD1L1 antisense RNA 1)
- ABCA3 (ATP binding cassette subfamily A member 3)
- VPS8 (VPS8 subunit of CORVET complex)
- OGDH (oxoglutarate dehydrogenase)
- PAK6 (p21 (RAC1) activated kinase 6)
- SLITRK5 (SLIT and NTRK like family member 5)
- EEIG1 (estrogen-induced osteoclastogenesis regulator 1)
- TIMM50 (translocase of inner mitochondrial membrane 50)
- CDKN2D (cyclin dependent kinase inhibitor 2D)
- SAMD9 (sterile alpha motif domain containing 9)
- OTUB2 (OTU deubiquitinase, ubiquitin aldehyde binding 2)
- PER3 (period circadian regulator 3)
- ANKRD10 (ankyrin repeat domain 10)
- WNT7A (Wnt family member 7A)
- MFSD6 (major facilitator superfamily domain containing 6)
- PPP1R9A (protein phosphatase 1 regulatory subunit 9A)
- ARHGAP24 (Rho GTPase activating protein 24)
- LOC730101 (uncharacterized LOC730101)
- RIPK1 (receptor interacting serine/threonine kinase 1)
- TBXAS1 (thromboxane A synthase 1)
- SNPH (syntaphilin)
- TGS1 (trimethylguanosine synthase 1)
- TMCC2 (transmembrane and coiled-coil domain family 2)
- SAYSD1 (SAYSVFN motif domain containing 1)
- IL11RA (interleukin 11 receptor subunit alpha)
- PEX26 (peroxisomal biogenesis factor 26)
- RNF126P1 (ring finger protein 126 pseudogene 1)
- CENPC (centromere protein C)
- PHACTR4 (phosphatase and actin regulator 4)
- SPTLC3 (serine palmitoyltransferase long chain base subunit 3)
- IFI6 (interferon alpha inducible protein 6)
- HOXC4 (homeobox C4)
- PLAU (plasminogen activator, urokinase)
- RPL23AP32 (ribosomal protein L23a pseudogene 32)
- GUSBP3 (GUSB pseudogene 3)
- SSBP3 (single stranded DNA binding protein 3)
- CDH7 (cadherin 7)
